Gene set: CPC015 MCF7 6H-way 170523-10.0
Species: Homo sapiens
Database: Enrichr library LINCS L1000 Chem Pert
Set type: genes differentially expressed after treatment with a drug or compound
Resource: https://clue.io/

Up-regulated or higher (21):
- ACOX3 (acyl-CoA oxidase 3, pristanoyl)
- BAX (BCL2 associated X, apoptosis regulator)
- CBLL1 (Cbl proto-oncogene like 1)
- CEP76 (centrosomal protein 76)
- CLPX (caseinolytic mitochondrial matrix peptidase chaperone subunit X)
- CPNE3 (copine 3)
- FSTL3 (follistatin like 3)
- GOLGA2 (golgin A2)
- GRN (granulin precursor)
- H2BC8 (H2B clustered histone 8)
- H4C4 (H4 clustered histone 4)
- IL6ST (interleukin 6 cytokine family signal transducer)
- MAP2K2 (mitogen-activated protein kinase kinase 2)
- MEIS3P1 (Meis homeobox 3 pseudogene 1)
- MTMR7 (myotubularin related protein 7)
- NBR1 (NBR1 autophagy cargo receptor)
- NCR3 (natural cytotoxicity triggering receptor 3)
- NOTCH1 (notch receptor 1)
- NRG1 (neuregulin 1)
- PPP1R14B (protein phosphatase 1 regulatory inhibitor subunit 14B)
- TLCD3A (TLC domain containing 3A)

Down-regulated or lower (10):
CHRNB1, CIB2, DAXX, IL12A, NPR2, USP14, ZNF783, ZNF79, ZNHIT2, ZNHIT6
